Gene list: ZFP92
Species: Homo sapiens
Database: Harmonizome dataset CM4AI KOLF21J CRISPRi Gene Perturbation Atlas
Description: ZFP92 zinc finger protein (NCBI Entrez Gene Database, 139735)
Set type: gene perturbation
Association: gene-gene perturbation associations by differential expression of gene A following perturbation of gene B
Measurement: gene expression by RNA-seq

Increased expression (243):
TP53INP2 ALOX15B SCGB1A1 NPPA TPBGL CEACAM16 ALDH3B1 KLK4 CTSF CYP2E1 SCN3A MPL CYSRT1 CYGB POPDC2 ANXA8 NCF1 GALNT15 CCL5 C1QTNF12 H3C14 RGS4 H4C12 WNT4 ABLIM3
GAD1 CELA3A TMEM191C GJA10 ELSPBP1 HBA1 PAX7 TNFRSF6B RHEX TREM2 FAM180B MS4A4E ZNF98 IGFL2 TMEM238L SPAM1 CELF6 PLIN1 GREP1 XCL1 SLC30A2 SETSIP ATP6V1C1 LY6S ACOT12
CIMIP4 DRC5 SLC39A12 MRC1 KCNU1 TMEM121 NUDT18 CCL3L3 SPEGNB PNMA6F SLC39A2 GCKR OCM2 C3orf85 DNAAF6 ATP8B4 MEIKIN CCDC190 IQCF1 DOK2 UGT2B7 KCND3 IL1R1 CCR9 CREB3L3
TBX3 APOBEC1 PDC DEFB131B CBLIF GUCY1A1 CCN3 HAO2 GBP3 ST6GALNAC2 PNLIPRP1 RHCG TAF9B H2AC1 IL5 OR2A12 MEIOSIN MS4A6E RTKN2 TMPRSS11A FAM187B LAPTM5 ZACN OR52P1 TNFRSF13B
FPR2 HHEX MSX2 CBLN3 ZSWIM2 PTGDR2 MAGEB1 CLDN2 PTPRC ACTL10 CD300LG SLC5A8 SLC22A6 IL1A OXGR1 LRRC46 TP53AIP1 ZC3H12D SMIM22 CMTM5 SIGLEC16 ONECUT3 UBQLNL FCN1 CALML6
ACSM5 TBC1D21 PENK LPAR5 PRRX1 SLC6A20 OR56A4 NLRC3 SAMD5 IL1B CHI3L2 GPR119 CGB7 RANBP3L CLEC4D C16orf78 ADAM2 ACO2 WFDC6 CCNI2 AQP7 C8orf89 AQP8 C11orf96 KLHL6
KLK2 CARD9 GSDMC CLEC2A MSMP TYR IL17F NLRP3 ANKRD30B GPR142 CYP4A22 NFE2 RNASE9 ETV3L KIAA1755 SLC17A3 C1orf105 KCNJ16 RGS8 LRRC74A MT1M ALDH3A1 CD8A TAPBPL BPIFC
ALLC CC2D2B DNAH1 MEP1B NOXA1 ZBTB38 PDE1A EPC2 OTP MGAT5 SLC35F3 UBL3 PAIP2B ATG4A ZNF581 PCDH15 PLD1 ZNF280D PPP1R10 TSPAN8 ACO1 NMT2 SEC31A GNG11 SIPA1L1
MEGF6 TBC1D17 PC GNAQ ADGRV1 SCMH1 ZRANB3 EXO1 OR2AG2 DERL2 ASTE1 CDHR1 KCTD13 ARHGAP11B EIF4EBP2 SLC16A14 ARHGEF3 MPP2 ZNF35 PIP5KL1 CDV3 NHSL3 KMT5C ELAPOR2 MAPK9
SCGN CD53 KCNG2 CPNE5 SLC39A4 HCST FAM111A BOLA3 SPATA18 BMS1 MSL2 EPHA8 KIAA0930 FHOD3 EIF3C IFT74 COQ7 LRRC49

Decreased expression (112):
- EFCAB8 (EF-hand calcium binding domain 8)
- BLOC1S3 (biogenesis of lysosomal organelles complex 1 subunit 3)
- IER5L (immediate early response 5 like)
- MICALL2 (MICAL like 2)
- PSD4 (pleckstrin and Sec7 domain containing 4)
- RDH16 (retinol dehydrogenase 16)
- THSD1 (thrombospondin type 1 domain containing 1)
- TUBB2A (tubulin beta 2A class IIa)
- SPDYE16 (speedy/RINGO cell cycle regulator family member E16)
- LHX6 (LIM homeobox 6)
- OXER1 (oxoeicosanoid receptor 1)
- PSTPIP1 (proline-serine-threonine phosphatase interacting protein 1)
- RUMY1 (regulator of UNG2 and MKLN1 interacting yippee protein 1)
- SASH1 (SAM and SH3 domain containing 1)
- RGS20 (regulator of G protein signaling 20)
- CDC123 (cell division cycle 123)
- PRDM12 (PR/SET domain 12)
- CLDN5 (claudin 5)
- BRICD5 (BRICHOS domain containing 5)
- PCDHA6 (protocadherin alpha 6)
- RAB44 (RAB44, member RAS oncogene family)
- DAO (D-amino acid oxidase)
- FOLR1 (folate receptor alpha)
- MYO7A (myosin VIIA)
- UQCC3 (ubiquinol-cytochrome c reductase complex assembly factor 3)
- UPB1 (beta-ureidopropionase 1)
- SGPP2 (sphingosine-1-phosphate phosphatase 2)
- DSCAML1 (DS cell adhesion molecule like 1)
- C19orf67 (chromosome 19 open reading frame 67)
- SLC23A3 (solute carrier family 23 member 3)
- DNAJC5G (DnaJ heat shock protein family (Hsp40) member C5 gamma)
- C3orf22 (chromosome 3 open reading frame 22)
- C1QTNF1 (C1q and TNF related 1)
- TMEM190 (transmembrane protein 190)
- ZMYND15 (zinc finger MYND-type containing 15)
- FAM209A (family with sequence similarity 209 member A)
- CXCR2 (C-X-C motif chemokine receptor 2)
- TERB1 (telomere repeat binding bouquet formation protein 1)
- PCDHGB5 (protocadherin gamma subfamily B, 5)
- GDPD4 (glycerophosphodiester phosphodiesterase domain containing 4)
- ACP4 (acid phosphatase 4)
- CREG2 (cellular repressor of E1A stimulated genes 2)
- SERTM2 (serine rich and transmembrane domain containing 2)
- FRMPD1 (FERM and PDZ domain containing 1)
- FKBP1C (FKBP prolyl isomerase family member 1C)
- ERVV-2 (endogenous retrovirus group V member 2, envelope)
- SPATS1 (spermatogenesis associated serine rich 1)
- TRHR (thyrotropin releasing hormone receptor)
- CLDN14 (claudin 14)
- XDH (xanthine dehydrogenase)
- STARD10 (StAR related lipid transfer domain containing 10)
- RASL11B (RAS like family 11 member B)
- ERCC1 (ERCC excision repair 1, endonuclease non-catalytic subunit)
- GTF2IRD2B (GTF2I repeat domain containing 2B)
- KIF9 (kinesin family member 9)
- FAM204A (family with sequence similarity 204 member A)
- PLPBP (pyridoxal phosphate binding protein)
- ZNF737 (zinc finger protein 737)
- NECAP2 (NECAP endocytosis associated 2)
- KRTCAP2 (keratinocyte associated protein 2)
- NT5C3B (5'-nucleotidase, cytosolic IIIB)
- EIF3I (eukaryotic translation initiation factor 3 subunit I)
- C12orf42 (chromosome 12 open reading frame 42)
- P2RX7 (purinergic receptor P2X 7)
- LONRF2 (LON peptidase N-terminal domain and ring finger 2)
- PLCG2 (phospholipase C gamma 2)
- RUMY4 (RUMY family member 4)
- EIF3A (eukaryotic translation initiation factor 3 subunit A)
- CRNKL1 (crooked neck pre-mRNA splicing factor 1)
- LYSMD1 (LysM domain containing 1)
- SLC26A11 (solute carrier family 26 member 11)
- ITM2B (integral membrane protein 2B)
- ACP3 (acid phosphatase 3)
- MIS12 (MIS12 kinetochore complex component)
- ATG3 (autophagy related 3)
- DDX47 (DEAD-box helicase 47)
- SLC7A14 (solute carrier family 7 member 14)
- SLC24A5 (solute carrier family 24 member 5)
- PRKCZ (protein kinase C zeta)
- TRHDE (thyrotropin releasing hormone degrading enzyme)
- PERP (p53 apoptosis effector related to PMP22)
- CA11 (carbonic anhydrase 11 (inactive))
- RAPGEFL1 (Rap guanine nucleotide exchange factor like 1)
- SOCS1 (suppressor of cytokine signaling 1)
- RIBC2 (RIB43A domain with coiled-coils 2)
- ALDH1A2 (aldehyde dehydrogenase 1 family member A2)
- WDR62 (WD repeat domain 62)
- ADPRM (ADP-ribose/CDP-alcohol diphosphatase, manganese dependent)
- GSAP (gamma-secretase activating protein)
- ZNF233 (zinc finger protein 233)
- H4C11 (H4 clustered histone 11)
- CEBPD (CCAAT enhancer binding protein delta)
- CHST14 (carbohydrate sulfotransferase 14)
- NKTR (natural killer cell triggering receptor)
- BET1L (Bet1 golgi vesicular membrane trafficking protein like)
- BCAP31 (B cell receptor associated protein 31)
- MLST8 (MTOR associated protein MLST8)
- NDUFB1 (NADH:ubiquinone oxidoreductase subunit B1)
- SYS1 (SYS1 golgi trafficking protein)
- POGK (pogo transposable element derived with KRAB domain)
- ISOC2 (isochorismatase domain containing 2)
- CLPSL2 (colipase like 2)
- PIANP (PILR alpha associated neural protein)
- TSPAN7 (tetraspanin 7)
- SNRPN (small nuclear ribonucleoprotein polypeptide N)
- PNKP (polynucleotide kinase 3'-phosphatase)
- MB21D2 (Mab-21 domain containing 2)
- SHC1 (SHC adaptor protein 1)
- HGS (hepatocyte growth factor-regulated tyrosine kinase substrate)
- NEFH (neurofilament heavy chain)
- TMEM52 (transmembrane protein 52)
- GALNT16 (polypeptide N-acetylgalactosaminyltransferase 16)
